Organism: Homo sapiens
Source: Enrichr library RNAseq Automatic GEO Signatures Human
Set type: genes differentially expressed between conditions of a GEO RNA-seq study

Up-regulated or higher (250):
CEBPA, RORB, JADE2, SLC29A1, H2BC4, PSAT1, HSPA6, TENT4B, C1QTNF3-AMACR, TAFA2, LHX1, NEIL2, HSPH1, DUSP15, GABBR2, GADD45B, HCN2, MEF2A, SESN2, CNTN1, TMEM106C, RRAS2, SLC25A27, SYT7, HES5,
DOC2B, C11orf87, GRM5, PTER, SLC16A6, NR1D2, SLC35F2, GPD1L, EOMES, DNAJA4, CX3CR1, MAP7D2, GABRA3, PPP1R14C, ULK2, BDNF, VAX2, NGFR, HSPA4L, SLC27A2, GDPD5, C5orf34, SOWAHA, DNASE2, TRIM67,
RYBP, KCNJ9, ZNF57, JUN, CSPG5, ARHGAP20, SKIDA1, KCNK10, USP17L15, SLC22A15, PEX5L, RCAN2, SLC9A2, TRIM26, KCTD12, HEY1, TADA2B, SMTNL2, FRAT2, FAM217B, C21orf140, MAP2K6, MYLIP, SHISA2, PDGFC,
RIMS4, PIK3R1, MAGEL2, ATP1A2, SOX1, PEA15, H2BC7, TRIM8, SHISA6, HEPN1, ERMP1, PPARGC1A, GNPTAB, H2AC8, FAM43B, SYT9, ZBTB14, MYCL, FRMPD4, RP11-343C2.9, DESI2, JMY, SPOCK1, LRRC8D, NTSR2,
AC018738.2, GNAL, CH507-9B2.4, ANKRD33B, NCR3LG1, SIAH3, FAM50B, CBLN2, DIRAS2, RAB3C, PRNP, PTPN3, RGS7BP, RGS3, UST, CHRNA3, H2BC8, ANKRD13A, TLE1, TSPYL2, ZFYVE28, TOB1, TMEM268, EYA4, NEUROD1,
TRPM4, NEURL1B, RIPK2, BCL11B, FAM167A, FBN1, F7, RRAGD, HMGB2, RGS2, RP11-463D19.2, FKBP5, SIAH2, SLC16A14, TNR, TYSND1, MDFIC, NALF2, TSC22D3, SLC1A4, SIPA1L2, LRRC10B, CSNK1G1, IFFO2, SERTAD2,
FKBP4, TPBGL, PCSK2, LMO3, STK32B, SLC30A2, MYH7, VSTM2L, HSPA1L, C1QL3, PPP2R2C, STON2, PCDH17, LIPG, ZBTB7C, CTD-2021K4.1, LRP11, VAT1L, ULBP1, TCHH, TPD52, PLXNC1, RGS8, CXXC4, PCDH19,
STXBP6, CAPN5, SOX3, GRB14, KCNQ5, GPR27, PLCXD2, ARHGEF4, GUCY1B1, EPS15, RASL10B, TRIM71, RPP25, EIF3FP1, GZF1, LGMN, INSYN2A, FOSB, ZNF625-ZNF20, CHAC1, AC241377.1, FSTL5, FNDC5, DNAJB1, EPDR1,
ATF3, FAM169A, DCT, RP11-566K11.2, GLCCI1, KSR2, TENM3, EGR1, LAMA3, SYBU, HERPUD1, H2AC17, PDCD4, TRIL, KCNH1, HSPA1A, RNF150, HSPA1B, H2BC15, H2AC7, SEPHS2, HSPA12A, PCDHAC2, NPY1R, SYDE2,
KAT2A, FAIM2, PBX3, CDYL2, TMEM178B, TKTL1, ARRDC3, MGAT4A, COLGALT2, FAM184B, FAR2P2, CALN1, PAK6, PRTG, SLC38A3, COL25A1, SHE, RASSF10, TOX, SERTAD4, ABHD17C, SLC6A17, MCM6, ELMOD1, EEPD1

Down-regulated or lower (250):
ABCC9, ACKR3, ACSL5, ACSS3, ADAM12, ADAMTS16, ADGRF5, AL049829.1, ANGPT2, ANGPTL4, ANPEP, AP000347.2, APLN, AQP9, B2M, BCL11A, BCL2L2, BIRC3, BST2, C4B, CA2, CALCRL, CAMK4, CARMIL1, CCL2,
CCL20, CCL22, CCL3, CCL3L3, CCL4L2, CD34, CD36, CD63, CD93, CDCP1, CDR1, CFI, CH507-396I9.7, CHI3L1, CHI3L2, CHML, CHRNA4, CNN2, COL18A1, COL1A1, COL20A1, COL27A1, COL4A1, COL4A2, COL5A3,
COL6A2, COL6A3, COXFA4L3, CRH, CSPG4, CTRB2, CUX2, CXCL10, CXCL12, CXCL8, CYBC1, CYFIP1, DACT2, DIAPH1, DPY19L1, DYSF, EID1, ELAPOR1, EMP3, EPCIP, ETS1, FBN3, FCER1G, FLNA, FN1,
FTL, FUOM, GAL, GAP43, GAPDH, GCNT1, GFAP, GJA1, GOLGA6L3P, GOLGA8B, GRAP, H2AC15, HECTD4, HNRNPA3, HSPG2, HYDIN2, IBA57, ICAM1, IER3, IFI16, IFITM3, IGFBP3, IGFBP7, IL1A, IL1B,
IL1RN, IL32, IL6, IL7R, INF2, INHBA, ITGA5, ITGA6, ITGAV, JRK, KDR, KIF26A, KLHL32, KNTC1, LAMA4, LAPTM5, LCP1, LGALS1, LGALS3, LIF, LOXL2, LPAR1, LPP, LRP8, LRRC7,
MCAM, MET, MMP1, MMP10, MMP19, MMP9, MPDU1, MRC2, MRPL42, MSR1, MSRA, MT-ATP6, MT-ATP8, MT-CO1, MT-CO2, MT-CO3, MT-CYB, MT-ND1, MT-ND2, MT-ND3, MT-ND4, MT-ND4L, MT-ND5, MT-ND6, MTATP6P1,
MTCO3P22, MTND2P28, MTND4P12, MYO1E, NAMPT, NANOGP4, NBPF10, NID2, NLN, NOTCH3, NPIPA5, NPIPA7, NRG1, OLR1, OSMR, P2RY6, PAXBP1, PCDHB10, PCDHB12, PCDHB13, PCDHB14, PCDHB16, PCDHB18P, PCDHB19P, PCDHB3,
PCDHB7, PDGFB, PDGFRA, PDPN, PECAM1, PENK, PGAP1, PGF, PLXNA2, PLXNA4, PLXNB1, PRDM1, PRDX2, PRP4K, PRPH, PRSS51, PSRC1, PTGS2, PTP4A3, PTPRZ1, PXDN, RAB13, RABL3, RBM3, RNF182,
ROBO4, RP11-140L24.4, RP11-187C18.3, RP11-326A19.5, RP11-797H7.1, RP11-903H12.5, RPL9P8, RUNX1, S100A10, S100A6, SARS2, SCG2, SEMA3C, SERPINA3, SERPINE1, SFRP4, SLC44A5, SNTG2, SOCS3, SOX18, SPP1, SRGN, SRPX2, ST8SIA1, SYNJ2,
SYT4, TDRD7, TENM4, TGFB1I1, THBS1, TIAM2, TIMP1, TLR2, TNFRSF12A, TNFRSF4, TPM2, TRAF1, TREM1, TRIP6, UBAP1L, UQCC2, VCAM1, VGF, VIM, WWTR1, ZDHHC21, ZEB1, ZNF300P1, ZNF33B, ZNF84

Set: Spliced Resulting Prenatal Alcohol GSE86006 1
Study: GSE86006
